AKT2 knockdown 96h HA1E
Homo sapiens, Enrichr library L1000 Kinase and GPCR Perturbations

Set type: genes differentially expressed after knockdown, knockout, mutation or overexpression of the named gene
Resource: https://clue.io/

Up-regulated or higher (300):
ACSL6, ACTL7B, ADAM22, ADAM30, ADARB1, ADGRB3, ADM, AGAP2, AGFG2, AIRE, ALDOC, ALX3, ALX4, ARHGEF15, ART4, ASB4, ATAD5, ATF2, AVPR1A, AVPR2, B9D2, BCL2, BEGAIN, BMPR2, BRSK2,
BTN2A3P, C13ORF41, C1orf115, C2CD3, CACNA1A, CACNA1G, CACNA1I, CASP5, CCDC30, CCDC33, CCDC82, CCL8, CDC34, CDH8, CEACAM3, CEBPE, CEND1, CMKLR2, CORT, CRACDL, CRHR1, CRX, CRYBA4, CSF2RA, CSNK1E,
CST5, CSTA, CTCF, CTRL, CYP11B2, DAGLA, DCLK2, DENND6B, DGCR6L, DKFZP434A062, DLG4, DLGAP2, DNAAF1, DNAH2, DNAJC4, DOC2B, DPM1, DRD3, EDA, EFNB1, ELOA2, ENTREP1, EPO, EPX, ESRP1,
ESRRG, ETV7, EXO5, EXTL1, F2RL3, FAM182A, FAM182B, FGF22, FIG4, FLJ20712, FSTL4, FZD5, G6PC2, GABARAPL3, GAPDH, GFM1, GIPR, GNG3, GNGT1, GPR135, GPR162, GPR45, GPR75, GRIA1, GRIK5,
GSDMB, GYPB, H2AP, H4C13, HCG4B, HCG9, HECW1, HES2, HMGN4, HNF4A, HOXB1, HOXB3, HPCAL4, HRH4, HYDIN, IBA57, IFNA21, IFNA7, IGSF9B, IL17A, IL19, IL22, IL23A, IL25, INTS3,
IRF2BP1, KAT8, KCNG1, KCNJ4, KCNJ5, KCNK10, KCNK13, KIF3A, KIF5C, KLF17P1, KLHL35, KLHL9, KNOP1, KREMEN2, KRT19P2, KRT35, KRT84, L3MBTL1, LCOR, LINC02249, LPAR3, LRFN4, LRIG2, MAPK11, MAPK8IP2,
MARCHF5, MATN1, MC3R, MCFD2, MGAT3, MID1IP1, MKRN3, MMP15, MMP16, MMP26, MOGAT2, MR1, MRAS, MSI1, MT3, MTNR1A, MTNR1B, MYCN, MYH14, MYO1C, MYO7B, MYOG, MZF1, NAG18, NAIP,
NEIL1, NOS1AP, NPFFR1, NPRL2, NPY2R, NR0B2, NR5A1, NUDT7, OR11A1, OR2H2, OR3A3, OR7A10, OR7A17, OR7C1, P2RY6, PAK4, PAX7, PCNX2, PDE4A, PDIA2, PDX1, PEX5L, PIBF1, PIEZO2, PIK3R2,
PIWIL2, PMS2P4, PNPLA2, POU2F2, POU2F3, POU3F3, PPBPP2, PPM1E, PPP1R3C, PRELP, PRPH2, PRR14, PRRG3, PRX, PSORS1C1, PTBP3, PTGER1, PVRIG, QTGAL, RABEP1, RADX, RAX, RBL2, RBM17, RBM22,
RBP3, REL, REPS1, RGS6, RLBP1, RMDN3, RO60, ROBO4, RORB, S100A12, S100A5, S1PR2, SDC2, SEMA7A, SERPINI1, SH3GLB1, SIGLEC8, SIRT2, SIX2, SLC12A4, SLC19A4P, SLC2A4, SLC39A9, SLC7A10, SLCO1A2,
SMIM8, SOCS3, SOCS7, SOX5, SPATA6L, SPI1, SPIDR, SPTB, SPTBN5, SSTR2, SSTR4, STAMBP, SUV39H2, SYT12, TAC3, TACR1, TAF1B, TAS2R14, TBC1D22A, TBX10, TFAP4, TMC7, TMEM135, TMEM59L, TOPBP1,
TRADD, TREM1, TRIM15, TRIM26, TRIM45, TRPV6, TSPO2, TSPY1, TTLL5, UCHL5, UTP14A, VEGFA, VIPR2, WARS2, WDR41, WNT4, YEATS4, ZDHHC4, ZFHX2, ZNF221, ZNF304, ZNF562, ZNF711, ZSCAN32, ZZEF1

Down-regulated or lower (300):
SNTB2, SLC2A6, SLC25A16, BTN2A2, TULP4, PEX16, GRTP1, PTPN6, HNF1B, PEX14, FKRP, ANKRD26, ITGA9, E2F1, ARK2N, MRM1, OR12D2, CHRNE, BAZ2B, CCR10, NDUFA13, HAND1, CSTF3, LOC440434, TLX2,
CACNG1, AKIP1, TAGLN, IGHV5-78, WAPL, MORF4L2, CENPI, RPL7A, HEBP2, TSR2, SLC19A1, AMIGO2, BLTP2, LIG3, UBR4, UFSP2, PSMB7, ZNF783, ZNF91, OGFOD2, TCF3, TIMELESS, MINAR1, LAMB4, NRL,
GUCY2D, PCCA, DDB1, ESYT1, MYO7A, TACC1, NMRK2, SORT1, HSD17B10, ICE2, COQ3, GMPS, DNM1, VOPP1, PRRG2, RPL14, RARRES2, TRAF2, RNF2, POLR2L, CAPZB, NPPC, LOC730227, NDUFA9, ELP4,
RPS3A, MYO6, AIFM1, ZWINT, GIT2, SERPINH1, SPON2, SDC4, TRDMT1, SF3B3, NOP14-AS1, PPP4R2, FKBP15, SLCO1B1, PAX9, PSMB6, MAN1B1, ITGA3, KIT, UBE2J1, CDKN2A, GLT8D1, CYP2C19, MRPL4, GTF2E1,
CMPK1, POLDIP2, DUS2, PREB, PIN4, NDST4, PRKCA, TRAPPC4, HTR1D, THTPA, SVIL, TRMT5, TOP3A, CFHR5, B3GAT3, RPLP1, STK11, WASF2, RPSA, MRPS11, SCLY, CRYGC, IL17B, DRG2, MCM2,
ZNF771, ACADVL, SCGB2A1, RPL9, HOXC11, IKBKB, LANCL2, GPT, CDCA8, ARFGAP2, GOLGA2, MAPKAPK5-AS1, CLCN7, BTK, CRABP1, CRYBG1, HOXB9, MTMR3, NDUFA10, C5AR2, PUF60, NCLN, RPS29, KIDINS220, DARS2,
ING1, KMT5A, RNF38, PHOX2A, INO80B, DDX51, ESD, RAD51D, PPIB, SEC24C, NCAPG2, ACADS, RPL11, HIF1A, LIMD1, GSTT1, POLL, GPR107, CIAO3, SCAND2P, ERCC6L, ADH1A, C16orf95, APOO, FOXM1,
PLEKHM2, DKC1, NRF1, ARHGDIB, NXN, IMPG2, FARP1, TAF13, COX4I1, EXOG, CD63, CRYBA1, RPL27, KIF14, POLR3F, CYP3A43, ZNF211, PKN1, TMEM151B, CSTF2, CFL1, PSMD11, ITSN1, PCNT, TTLL4,
CAP2, MGST3, UGP2, SLC45A2, OR7E24, LMO1, NRBF2, FAIM2, SELL, CHEK1, CNIH3, MT2A, CRIP1, DDX50, GNAS, CAMSAP1, SDHA, SIPA1, VIM, GPX5, SLURP1, DOK5, LIMK1, ZNF83, EXT2,
MPL, NPAS1, SLC25A3, PHB2, RIOX1, DUSP11, PFN1, TTK, DPH5, TPI1, MSN, HS1BP3, SERPINA3, CCSER2, SMARCB1, TAF6L, HAS2, ATP2C1, XPO4, ASRGL1, TMEM158, DCAF11, NLE1, ARIH2, HOXB2,
SLC25A1, FXYD6, CCN2, PAGE4, RREB1, WDR6, RPL7, FGF3, KDM8, MUC3A, KCTD2, APPL2, RPS13, LIPG, UAP1L1, PDIA6, ADRM1, ERBB3, SIRPG, KRT18, RAD54L2, LMAN1L, CLTB, PSG1, RAN,
LOC100130741, FBXW2, FSD1, PUS7, PTPRJ, RPS24, MRE11, CT55, PPCDC, TUBB6, PTPA, USP32, POMT1, TRDN, LRRFIP2, DDX28, PLEKHO1, RPAP1, GYG1, VEGFB, HRC, MKS1, CAPN7, PSMA1, ANXA2
